Indomethacin-5 mg/kg in Corn Oil-Rat-Liver-1d
Rattus norvegicus, Enrichr library DrugMatrix

Set type: genes differentially expressed in rat or human cells and tissues after a compound
Resource: https://ntp.niehs.nih.gov/drugmatrix/

Up-regulated or higher (261):
Abcb11, Acaa2, Acly, Acox2, Acsl4, Acsm2, Acss2, Adamtsl4, Adh1c, Adi1, Adss2, Adtrp, Auh, Ak3, Akr1a1, Akr1c14, Akr1d1, Alad, Alb, Alcam, Aldh3a2, Aldh6a1, Ankrd13c, Aox1, Apcs,
Apoa1, Apoa2, Apoc1, Asgr1, Atp5f1a, Atp5f1c, Atp5mc1, Atp5mc2, Atp6ap2, Avpr1a, Baat, C13h1orf115, C17h6orf62-ps1, C1h19orf12, C1qbp, C2, C4bpb, Cavin3, Ccl6, Cd74, Cdc50a, Cdh1, Cdo1, Cdv3l1, Cept1,
Ces1c, Chmp5, Cisd1, Clic2, Clta, Cltc, Clu, Comt, Cops6, Cox5a, Cpq, Ctsc, Ctsf, Cxcl12, Cxxc5, Cyp2c22, Cyp4f6, Cyp51, Cyp7a1, Ddx6, Decr1, Dgat2, Diaph1, Dpp4, Dync1i2,
Dynlt3, Ebp, Ece1, Eci3, Eif4ebp1, Eif5, Enpp1, Ephx1, Esd, Etf1, Fabp1, Fabp7, Fads1, Fads2, Fam120a, Fbxw5, Fdft1, Fgfr2, Galnt2, Gamt, Gars1, Gbe1, Gc, Gdi2, Gjb1,
Gjd2, Gk, Glod5, Glul, Gstm1, Gstt3, Gtf2h5, Hhex, HIAT1, Hmgcs1, Hnrnpk, Hnrnpm, Hsbp1, Hsd3b7, Hspa5, Hspa8, Idi1, Il6st, Immt, Inpp5b, Insig2, Itih3, Itih4, Kat2b, Pnp,
Lamp2, Lgals8, Lhpp, Lipc, Lman1, LOC100910973, LOC120102456, LOC286991, Lrpprc, Lypla2, Mal2, Man1a1, Maob, Marchf6, Mdh2, Mif, Mrfap1, Mrps35, Msmo1, Mxd4, Naxd, Nfe2l2, Nipsnap3a, Nit2, Notch2,
Nqo1, Nrep, Nsdhl, Nt5e, Os9, Osbpl9, Osgin1, P4hb, Pacc1, Pah, Paics, Papss2, Park7, Pcbp1, Pex13, Pgam1, Phb2, Pigr, Plg, Plpp3, Pon1, Pon2, Popdc2, Ppp1r3c, Ppp2cb,
Prdx1, Psat1, Psme1, Psme2, Ptpn11, Pts, Pxmp2, Pyroxd2, Rad23b, Rbbp7, Rbm8a, Rcl1, Rdh11, Reep6, RGD1565157, Rnase4, Rnf128, Rnps1, Rpl10, Rpl6, Rps19, Rps8, RT1-Da, Rtl8a, Sc5d,
Sdcbp, Sdhb, Sdhd, Sec11a, Secisbp2l, Selenop, Serp1, Serpind1, Slc10a1, Slc22a18, Slc34a2, Slc39a8, Slc3a2, Slc6a13, Slco2b1, Smim14, Snx3, Sorbs1, Spcs3, Spp2, Sppl2a, Srd5a1, Srsf5, Stard7, Stmp1,
Stt3b, Sub1, Sult1e1, Sult2a1, Dst, Sumo3, Sypl1, Syvn1, Tars1, Tent2, Tgm2, Tgoln2, Tmbim6, Tmed9, Tmem150a, Tmem205, Tnfrsf1a, Tnfsf12, Tomm22, Trappc13, Trim28, Tsen34, Uba2, Ugdh, UGT1A6,
Upb1, Uqcrc2, Uqcrh, Vdac3, Vegfa, Vtn, Yars1, Zc3h15-ps3, Zfand6, Zfp36l1, Zfx

Down-regulated or lower (339):
Serf2, Katnbl1, Hao2, Kcna2, Kdelr1, Arrb2, Rpl32, RGD1565889, Nap1l4, C18h18orf32, Mbd3, Fgb, Lrp1, Kmt2b, Shfl, Xylb, HSD3B, Cd8b, Hsd17b6, Psmb4, Selenow, Hsd17b2, Eif4a1, Vps29, Mrps24,
Sparc, Lamtor4, Sds, Hbp1, Pdia3, Timm13, Ldhal1, Acad8, Lcat, Psma5, Cyp2e1, Pdia4, Tpt1, Tbca, Ndufv2, Tmem97, Tram1, Tmem256, Tmed10, Urod, Fam162a, Slc22a1, Slc25a10, Nlgn2, Cd302,
Psmb3, Golga7, Bola1, Nr0b2, Gclm, Hadhb, Mgmt, C9, Rrp7a, Vdac2, Rpl29, Prdx4, Pdk1, Lamp1, Mtarc2, G0s2, Ndufb5, Icam1, Rps15, Rps6, Asic3, Psma2, LOC685548, Pemt, Sephs2,
Fkbp11, Plaat3, Sigmar1, Olr59, Rpl21, Ran, F10, Cd36, Khk, Pecr, Eif2s1, Abat, Cbs, Pi4ka, Shmt2, Crot, Mrpl17, Grhpr, Eef1b2, Cib1, Nherf1, Sdf2l1, Klf9, Agpat2, Ube2b,
Dcxr, Haao, Txn1, Gsta2, Micos10, Trir, Enpp2, Grpel1, Zfp36, Rpl35a, Kansl1l, Clcn1, Cyp1a2, Klkb1, Mfsd2a, Dnajc15, Acadvl, Btg2, Manf, Ubqln1, Creg1, Pitpna, SULT1C1, Rdh16, Myd88,
Camk1, Pfdn1, Rack1, Psmc2, Trap1, Cyp2a2, Rbis, Fmo5, Smad5, St3gal6, Tsku, Cyp2c6, Mrps5, Pitpnb, Nubp1, Serpina11, Washc5, Serpina3c, Sec22b, Tmem176a, Pttg1ip, Nipsnap1, Rpl23, Pebp1, Canx,
Ubl4a, Washc3, Urah, Ndufb10, Scp2, Furin, Fetub, Ahcy, Psmd6, Psmd2, Mrpl9, Tubb4b, Acy1, Rarres2, Hpn, Rpl12, Ephx2, Prkra, Acadm, Slpi, Ctsh, Apoe, Orm1, Ptgis, Tmem14c,
Ehhadh, Wbp1l, Crem, Pgk1, Rps10, Selenof, Prodh2, Uqcc2, Gck, Map2k5, Ppp1ca, Gsta3, Nr1h3, Dpyd, Gsap, RGD1309362, Tat, Bri3, Npc2, Cfi, Hoga1, Ldha, Gnmt, Use1, Grn,
Pdia5, Mpdu1, LOC120101643, Hadh, Ndufb8, Cul3, CES5, Agxt2, Psmg1, Dctpp1, Plau, Slc22a7, Timm10, Smpd1, Rps20, H1f0, Pgap6, Slc27a2, Chst10, Cox7b, Hacl1, Cyp2c11, Atp5pb, Ghdc, Msrb1,
Mgst1, Abcc6, Hspe1, Timm8a1, Nme2, Nr1h4, Hikeshi, Ndufb11, Snw1, Sult1a1, Ibsp, Acox1, Hand1, Emc3, Babam2, Ppa1, Pfdn5, Dars1, Sert1, Usp3, Serping1, Stac3, Rnh1, Isca2, Hal,
Arf5, Macrod1, Apoa5, Tuba1b, Gadd45gip1, Mbl1, Rps17, Uxt, Enpp3, Mrpl28, Acp2, Cmc1, Acads, Amfr, Egfr, Abcc2, Vps25, Ostf1, Atp5mc3, Hspb8, Cyp3a18, Col18a1, Psmd3, Nedd8, Rpl18,
Uox, Tst, Rhoa, Wfdc2, Slc25a30, Copb2, Acsl1, Fth1, Ethe1, Rbp1, Yrdc, LOC302085, Ntmt1, Hmga2, Erp29, Cebpa, Dpys, G6pc1, Slc38a3, Sar1b, Insyn1, Rnf8, Rps11, Fasn, Dio1,
Pgrmc1, Cp, Asgr2, Nit1, Cox7a2l, Plk2, Fmo3, Acaa1b, Mkln1, Rab11a, Txnip, Cops9, Ak2, Gemin6, Npm1, Slc2a2, Rpl10a, Bsg, Gys2, Pklr, Mtarc1, Pkdcc, Hacd2, Serpina10, Acta2,
C4bpa, Fkbp1a, Echdc2, Rpl39, Capn15, Aspg, Rps3a, Dusp2, Gldc, Slc37a4, Psma4, Hp, Kynu, Slc25a25
